BRD-A96485169_EBPC_HA1E_24.0_h_10.0_um
Homo sapiens, Harmonizome dataset LINCS L1000 CMAP Signatures of Differentially Expressed Genes for Small Molecules

Set type: small molecule perturbation
Association: gene-small molecule associations by differential expression of gene following small molecule perturbation
Measurement: gene expression by L1000 assay

Increased expression (42):
- SLCO3A1 (solute carrier organic anion transporter family member 3A1)
- H4C3 (H4 clustered histone 3)
- KRT4 (keratin 4)
- 1060P11.3
- CYP1B1 (cytochrome P450 family 1 subfamily B member 1)
- HOPX (HOP homeobox)
- ARHGDIB (Rho GDP dissociation inhibitor beta)
- HLA-DQA1 (major histocompatibility complex, class II, DQ alpha 1)
- UCP2 (uncoupling protein 2)
- BAD (BCL2 associated agonist of cell death)
- STAR (steroidogenic acute regulatory protein)
- CXCR4 (C-X-C motif chemokine receptor 4)
- ADAMDEC1 (ADAM like decysin 1)
- GCLC (glutamate-cysteine ligase catalytic subunit)
- PLEKHM1 (pleckstrin homology and RUN domain containing M1)
- HLA-DQB1 (major histocompatibility complex, class II, DQ beta 1)
- TLE4 (TLE family member 4, transcriptional corepressor)
- IPO13 (importin 13)
- CD14 (CD14 molecule)
- S100A8 (S100 calcium binding protein A8)
- COG7 (component of oligomeric golgi complex 7)
- FABP6 (fatty acid binding protein 6)
- PMM2 (phosphomannomutase 2)
- TRD (T cell receptor delta locus)
- SERPINE2 (serpin family E member 2)
- NPIPB3 (nuclear pore complex interacting protein family member B3)
- CHGB (chromogranin B)
- TRDV3 (T cell receptor delta variable 3)
- CEACAM5 (CEA cell adhesion molecule 5)
- ZNF274 (zinc finger protein 274)
- PERP (p53 apoptosis effector related to PMP22)
- CLDN3 (claudin 3)
- TRIM2 (tripartite motif containing 2)
- CITED2 (Cbp/p300 interacting transactivator with ED-rich tail 2)
- KRT13 (keratin 13)
- CST1 (cystatin SN)
- SFRP1 (secreted frizzled related protein 1)
- BCL11A (BCL11 transcription factor A)
- KRT19 (keratin 19)
- CD24 (CD24 molecule)
- FGL2 (fibrinogen like 2)
- MAF (MAF bZIP transcription factor)

Decreased expression (41):
ACKR3, AGT, AK4, ANGPTL2, ANXA5, ARL4A, ATP6V0E1, CDC42, CEBPB, CRISPLD2, CYB5A, DARS1, EGR3, FEZ1, FOLR1, GATM, GGH, GPM6B, HAL, HOMER1, IL6ST, KLF9, LMCD1, LPL, MME,
PGC, PPARD, PTPRO, RHOB, RPL38, RPS11, RPS4Y1, S100A2, SH3BP4, SNX7, SORD, SOX9, TNS1, TWIST1, TYRP1, ZCCHC24
